Organism: Homo sapiens
Source: Enrichr library RummaGEO DrugPerturbations 2025
Set type: genes differentially expressed after treatment with a drug or compound
Resource: https://rummageo.com/

Up-regulated or higher (970):
RTTN, PRAG1, UACA, IGBP1, MLEC, EXT1, ETHE1, HEBP1, BBLN, FAM8A1, MPC1, AQP3, PLEKHA7, ITGA7, ENTPD4, HPS3, NTAQ1, HPCAL4, C3orf18, VKORC1, BORCS6, ST6GALNAC3, NFIL3, AMDHD2, ABRAXAS1,
CEP72, ABTB3, IFI6, ACOT7, ASS1, CHST11, MPND, LAMP3, PYGO2, ARMH4, RFLNB, UROS, ARHGAP26, GBA2, PAQR3, MRC2, SYTL2, ENO2, OAZ2, RMND5A, PRKCG, PRPH2, ARSA, ZNF684, PCDHGA1,
IFIT1, CCDC184, INSIG1, FN1, KCTD17, SCAMP5, MCAM, KHDRBS3, PEG10, PITPNM1, H1-2, SLC25A4, LANCL1, CHML, RPS6KA5, IFT43, TJP3, ZNF608, KREMEN2, ZNF480, CDK6, DIABLO, PSMD13, MEX3B, TRIM2,
RUSF1, RAP1B, HOXB13, MT2A, EPPK1, RAB13, AGFG1, CTNNBIP1, FAM107B, PLCD3, SAXO6, DNAJC6, LYPD6B, ABHD17A, ST3GAL5, GVQW3, CELSR2, PDE6D, SEPTIN6, KCNQ1, HABP4, CDC50A, TANC2, CATSPERQ, SLC7A2,
SFT2D2, DDAH2, TNFAIP8, MLXIPL, ARHGEF18, HLA-DRB1, DCAF11, GALT, CGGBP1, PAIP2B, EPHA7, HES6, ENPP1, NRBF2, PDZD8, PRKCA, SUSD3, PSKH1, SKIDA1, MARCKSL1, KLHL9, WNT7B, FBH1, ZNF623, MYORG,
ACBD4, TWSG1, MAPKBP1, RAB40B, GREB1L, CITED4, SIRT4, H2AJ, GAMT, SLC60A2, DCP2, RGMA, MYO1E, ACSS2, R3HDM4, NCAM1, DZIP3, TMEM120A, GLYAT, UBALD2, TUBB4A, COX5B, ITPR2, KCNJ10, MISP3,
LENG8, MTRES1, FGFR3, RAP2B, STIM2, SGO2, MMD, CRAT, SGTB, JPH1, TMEM60, TRAPPC9, ATP2C2, KIFC2, MFHAS1, NEURL1B, TAF7, ARL4C, SYT12, CLEC16A, NEDD4L, SAMHD1, EPHB2, GLCE, EXOC6B,
SLC25A23, ANO10, PARM1, RAD17, PCMTD2, TFCP2L1, RAB3B, MMP10, SREBF1, PPL, UBE2G2, KREMEN1, CSKMT, RGS2, RPS6KA2, SNTA1, VWA5B2, TMEM59L, NEO1, MORC4, DLGAP5, TBPL1, PXMP4, SEMA3C, RTL10,
NKD2, BCAS4, FOXRED2, KCNH3, CYB5A, TSEN54, MAPK8IP3, PRPS2, ESAM, CDK19, FKBP5, SCN9A, NDNF, TTC7A, COBL, TUBA1A, PREX1, CBR4, SPATA33, SORT1, MCU, HCFC1R1, TMEM132A, RUNDC3A, CBX1,
AP2A1, PRSS23, SNN, MYO10, RTN4R, SIK2, PDE5A, DTX4, SBK1, MYO1D, HLA-DQB2, DAG1, PYROXD2, FA2H, MAN1A1, ERGIC1, PRAF2, VPS41, GRID2IP, MLLT3, SFI1, PLA2G10, TRIB2, RNF5, IMPA2,
CUZD1, NEIL2, KDM5B, CALU, RUMY2, PLPPR2, DPYSL5, NDRG3, CACNA2D2, NEBL, PPM1J, ING1, BAIAP3, TLE1, ABHD10, MARK4, PEBP1, TDRKH, USP2, KLC3, ZNF516, TMED7, AFAP1L2, ATP1A4, SNAI3,
GLCCI1, RHOA, CHLSN, ZNF333, DISP2, STAT4, TIMP2, SP4, ITM2C, LZTS1, CD9, ARL6IP4, ELOVL5, STK17A, NRGN, SPIRE2, STXBP1, MAX, SETD3, ABI2, BMP6, KRT8, GPD1L, ADGRA2, CYRIA,
LOXL2, MTHFR, SRGAP2, CILP2, EPHB3, GNS, ENTPD2, ZFTRAF1, INAFM1, EPHB6, TLN2, TM7SF2, SIPA1L2, CXADR, NPTXR, ASAP3, GLRX5, RAB6B, NXPH4, REEP6, GOLGA6L10, MMP15, CCDC177, EML4, KNDC1,
CCDC80, ZBTB18, SH3PXD2A, PIP5K1C, SSBP3, GPSM2, PLEKHA8, CORO2A, ZCCHC12, CFH, MPP7, ZNF367, PCYOX1L, DVL2, IGSF3, CEP104, LTA4H, COMMD3-BMI1, HSDL1, C1orf226, ZC3H10, SKI, DYRK2, PDZD7, KLHL4,
FGFR2, MCRIP1, DNAAF6, SARAF, CHCHD7, MEGF9, CHD7, IFT140, RAB31, SDHAF1, DHTKD1, FGFR4, ZNF611, STC1, CACNB3, ABCA3, MBOAT2, PCCA, ARID5B, TTC33, CALM1, NGFR, PHF6, FES, TMC6,
FYN, GDF11, AXIN2, SUDS3, IFT57, ACADSB, EPHA8, CCDC3, PKP2, ZNF18, CLSTN3, FBXO34, FZR1, ARHGAP19, HID1, CCDC110, SPECC1, STXBP6, LPAR3, DOP1B, GMCL1, SLC45A1, DRC10, SSX2IP, TSTD1,
GTF2E1, KIF13B, DNM3, UBE2L6, REEP2, TGM2, HSDL2, EHBP1L1, KAT2B, SLC39A13, NATD1, UNC119, DIXDC1, PELI2, RTN2, FAM131C, ASPHD2, PRADC1, TXNDC16, WDTC1, C2orf81, PINK1, PIGF, KLLN, FZD4,
NXN, USP37, NKX6-1, PPDPF, TNS4, PTMA, RMND1, ACER2, LLPH, SYTL5, PREB, H1-0, GXYLT2, ISG15, MT1X, HLA-A, SEMA4F, AK7, VAT1L, TCF7L1, PIGM, TBC1D7, CNTN1, METAP2, CXXC1,
RWDD2A, GALNT2, MXI1, RBM12B, CLSTN1, P3H1, IGSF9, TELO2, PLCD1, CNKSR3, TRAM2, DDAH1, CDON, DPM1, FAHD1, TIAM2, GPR155, ARHGAP35, MT1E, SLC2A3, SASH1, TEAD1, EDA, GPS1, CACNA1G,
KIAA0930, SPNS2, CRIP2, MBTD1, MXD3, RIMS3, IRGQ, GM2A, PAPSS1, TEX11, BMP8B, GSTM2, RUNX2, AGPAT1, PEAK1, SLC25A10, ESCO2, BMF, LARGE1, CT45A10, ZNF260, PXYLP1, SEPTIN4, TPPP, CTSV,
ABCA7, FXYD6-FXYD2, MIPEP, CADM4, FST, ODF2, COG2, CTIF, C1orf35, CRABP2, ACHE, ATXN7L3B, FNDC10, PAQR4, GCHFR, CCDC85C, UNC5B, MEIS2, TAC4, PRIM2, SKAP2, MPG, CLUL1, SYT5, CMTM6,
RAB3A, SGPP2, CRYM, DAD1, ZMIZ2, WDR31, FBXL6, SMARCA2, SCRN2, DGAT1, ZDHHC23, MTURN, FAM168A, TES, ZZEF1, CCDC82, ST14, SHFL, AGTPBP1, COL5A3, IL17RD, ACTG1, PPP1R14C, H2BC12, SIAE,
GMDS, APLP1, HDGFL2, H1-10, ST3GAL1, REPS2, TSPAN7, PSD2, DDIT4L, CRLF1, ATP7B, VGLL3, RAB8B, LMF1, TTC39B, WNT16, AREG, UBLCP1, GMNN, NIPA1, F2R, GNG7, CETN2, APMAP, CYFIP2,
FAM171A2, ATP1A3, FAM221A, GALM, TBC1D16, LRRC32, LZTS3, METRN, MAP3K13, CENPB, OSBPL7, SLC7A8, TMSB15B, NPHP1, CSRP2, PJA2, G3BP2, PGM2L1, GNG4, LSM14B, ELOVL7, CSPG4, CDK5, IFT70A, OGA,
P2RY2, PTPRS, NDUFV1, OS9, GRB14, SEMA6B, KLF13, GRK5, FAM43A, METAP1, ATP8A1, ZNF554, ECE1, IFT52, SH3PXD2B, SFXN3, RAB3IP, MORN2, PRKCH, GCH1, RADX, SLC37A4, HADH, TUBGCP6, CUX2,
IFNGR1, ARRDC4, THEM6, PDIA4, SERPINE2, EPAS1, EPG5, FGFBP3, SLC68A1, STAM2, SH3BP4, GK, ZCCHC14, CACNA1H, DPYSL2, PADI3, CDH15, ADGRB2, ARG2, THRA, HLTF, TEX19, GPT2, EEFSEC, PBX1,
TNIK, SORBS1, NMT2, ANKZF1, GABRD, GCA, HLA-DMA, SLC12A2, ABHD2, ADAMTS7, CKB, STK32C, SORL1, TC2N, NPTN, RTL8C, RASD2, JAK1, STARD5, POC1A, CFAP20, GALNT10, RNF20, APOLD1, CGN,
PIK3C2B, PLCG1, NUDT18, TSPAN13, YPEL3, SHROOM2, APLP2, PALM2AKAP2, MMP24OS, CEP55, NOVA2, SPICE1, SRPK2, KIF20B, RAP2A, MTSS1, CASZ1, MOSPD3, ASIC1, LYSMD3, AIF1L, STRIP2, ACSL3, LAPTM4A, RALGPS1,
WASHC5, PBXIP1, CRYL1, C2CD4D, ZNF212, CAMTA1, PLPP6, PPP1R21, DBN1, PLXNA2, PGPEP1, TINAGL1, DLX4, GPATCH11, PDE2A, CLTCL1, SEPTIN3, FOXO6, GOLM2, CSTF2T, ESPN, PRRG1, GSN, DCPH1, MLF1,
BICDL1, STMN3, SCG2, KCNMB4, GALNT18, KDM1B, FOS, HECTD4, CCDC85B, CEP95, RAP1A, KIF12, DKK1, KIDINS220, MAGEF1, GPR153, SNED1, SLC26A2, NSUN6, CEND1, CBX7, ATP2B4, ZCCHC24, EFNB1, PTPRU,
TMEM63C, VTA1, IGSF8, PPP3CB, NFE2L3, FAM117A, H2AZ2, AHCYL2, GKAP1, CYTH3, ATP2A3, STRBP, PLAC1, HELZ2, HIVEP3, WWC1, STON2, SEMA3F, PURB, SYNGR1, ACAP3, NRARP, TESK2, ENPP2, FKBP7,
ASMTL, TOM1L2, SAP30, GTF2F2, NME7, TP53I11, MYH10, KIAA0513, PPIP5K1, LGR4, CNEP1R1, SCGB1D1, CNNM2, PPFIA3, ABCD2, LHX4, SYT1, CPSF1, LRRC20, SYP, C6orf89, SEMA6A, ADARB1, ONECUT2, CYP2U1,
TBC1D1, SYT7, CYB5B, RAB11FIP4, FYTTD1, CLIP2, SLC33A2, PDZD2, SCAND1, ZBTB10, PTK2B, EVI5L, BLVRA, KANK2, FUCA1, TMEM200A, PTGR1, FOXO3, CREB3L3, ORAI2, MAGED4, SLIT2, KIF21B, SCD5, SLC35B2,
DGKQ, STUB1, TP53INP2, FAM220A, DOCK4, DNAJC1, ABHD6, PGRMC2, DNASE1L1, SLC4A8, DNAL4, RAB37, MEIS3, C1orf21, EEPD1, SLC35D4, EEIG2, CEMIP2, PRXL2A, CYB5R5, HYKK, EIF4EBP2, CDKN1C, PRR15, HDAC5,
FNDC11, TRIM15, PABIR3, CAPN5, SLC38A1, LMOD1, SUOX, RHOU, TGIF2, KIF18A, TBC1D2, PLEKHH2, CXCR4, UCP2, PIK3R2, SNAP29, CITED2, CDKN2D, RALGAPA2, EFNB2, VGF, DCTN1, SYBU, GJA3, RND2,
LLGL1, AFMID, DAAM1, PPOX, GGA1, C21orf58, CARHSP1, SH3GLB2, ANKRD35, TSEN34, AKR1B1, PAG1, F11R, ACAA1, TTC21A, RNMT, SLC30A9, MMUT, PABIR2, MYO9B, CNTNAP2, NEK2, INPP5F, CEP131, SESN3,
GLIPR2, DIRAS3, PSMB9, NLRP5, OPTN, UBTD2, IFT80, MAPT, PIGN, FBXO25, LRRCC1, TULP3, MAD2L2, ABCA13, SLC2A4, NAT14, SSBP2, PPM1L, E2F1, PRKAR2B, SOX4, CYP27B1, HS1BP3, CORO1C, UTP3,
GTF2E2, TIMP3, DEPTOR, PNPLA2, RFX2, UNC5A, TUG1, TMOD2, HMG20B, SLC22A31, TCFL5, STIM1, ZMAT5, CYP26A1, PRCP, PAQR5, CAMK1D, C14orf132, SUN1, DHRS2, SEPHS2, PYCR3, CA6, TSPAN12, PPIAL4H,
ARL15, RELL1, RAB26, CACUL1, TBC1D10A, ACVR1C, MOB3B, PDK3, TBCC, FAM222A, SEMA4G, AFAP1, SLC16A10, CCNYL1, SNPH, ABAT, SELENOO, NCOA3, STX7, SLC30A3

Down-regulated or lower (1207):
AASDHPPT, ABCB7, ABCC2, ABCC4, ABCD1, ABCE1, ABCF2, ABHD4, ABHD5, ABRAXAS2, ACADVL, ACBD5, ACO2, ACOT13, ACOT9, ACP2, ACTN1, ACTN4, ACTR3, ADAM17, ADAM9, ADCY7, ADGRE5, ADGRG6, ADI1,
ADSS2, AEN, AFG1L, AGO3, AHSA1, AIDA, AIFM2, AKT1S1, AKT2, ALAS1, ALG1, ALG14, ALG3, ALG5, ALG8, ALKBH3, ALKBH6, ALYREF, AMPD3, ANAPC1, ANAPC13, ANAPC15, ANAPC7, ANGEL2, ANKEF1,
ANKH, ANKRA2, ANKRD44, ANKRD52, ANO1, ANP32B, ANXA2, ANXA3, ANXA7, AP2B1, AP4B1, AP5M1, AP5S1, APOBEC3C, APOL2, APOOL, ARAF, ARFGAP2, ARFGEF2, ARHGAP1, ARHGEF2, ARID1B, ARL2BP, ARL5A, ARL8A,
ARMC7, ARMH3, ARPC2, ARRDC2, ASAH2B, ASAP2, ASCC3, ASNS, ASPSCR1, ATAD1, ATAD2B, ATE1, ATF5, ATF6, ATF7, ATG7, ATG9A, ATIC, ATL1, ATL3, ATN1, ATP1A4, ATP2A2, ATP2C1, ATP5F1A,
ATP9A, ATXN10, AUP1, AURKA, AVEN, AXL, B4GALNT1, B4GALT2, B4GALT3, BABAM1, BAG2, BANF1, BCAR3, BCL2L13, BCL9L, BECN1, BEND3, BFSP1, BID, BLMH, BLOC1S2, BLTP3A, BLVRB, BNIP2, BORCS7,
BPNT2, BRF2, BRIX1, BTBD1, BTG2, BYSL, C1orf174, C1QBP, CACYBP, CALHM2, CANX, CAPN2, CAPNS1, CAPZA1, CARD8, CARNMT1, CASP3, CASP8, CC2D1B, CCDC22, CCDC32, CCDC43, CCDC50, CCDC59, CCDC86,
CCNB1, CCNC, CCND1, CCNE1, CCNG1, CCNY, CCT3, CCT4, CCT5, CCT6A, CD55, CDC123, CDC26, CDC42BPA, CDC42SE1, CDK4, CDPF1, CELF2, CENPN, CEP20, CERS2, CFAP47, CFAP73, CFLAR, CHCHD4,
CHCHD5, CHMP2B, CHORDC1, CHPT1, CHRAC1, CHST15, CHURC1-FNTB, CIAPIN1, CIZ1, CKAP4, CLASP1, CLCC1, CLIC1, CLIP1, CLN6, CLPB, CLTC, CMPK1, CNN2, CNPPD1, COA7, COIL, COMMD2, COMMD7, COMT,
COPS2, COPS3, COPS6, COPZ1, COX10, COX20, CPNE2, CPNE8, CPPED1, CPSF2, CRLF3, CRTAP, CSDE1, CSE1L, CSNK1A1, CSNK1D, CSTB, CTDNEP1, CTPS1, CTPS2, CTSD, CTSL, CTSZ, CUL1, CUL4A,
CWC27, CXCL16, CXXC1, CYB561, CYBRD1, CYP20A1, CYP4F11, CYRIB, DARS2, DAXX, DCBLD2, DCLRE1A, DCPS, DCTD, DCTN2, DCTN4, DCTN5, DCUN1D5, DDB2, DDIT3, DDR1, DDRGK1, DDX1, DDX3X, DDX56,
DEDD, DEGS1, DENND2D, DENND5A, DERA, DERL1, DERL2, DESI2, DGKG, DHX34, DHX35, DIAPH1, DICER1, DIMT1, DIP2C, DIS3L, DKC1, DLGAP3, DMKN, DNAJA3, DNLZ, DOCK7, DOLPP1, DPH5, DPP3,
DPP9, DSC3, DSTN, DTX3L, DUS2, DUS3L, DUS4L-BCAP29, DUSP3, DYNC1I2, DYNC1LI1, ECHDC1, ECPAS, ECSIT, EEF1AKMT3, EEIG1, EHBP1, EHD2, EI24, EIF1, EIF2A, EIF2AK4, EIF2D, EIF2S2, EIF3J, EIF4A1,
EIF4G2, EIF5, EIF6, ELAC2, ELF2, ELF4, EMB, EMC1, EMG1, EMP1, EMP3, ENO1, ENOSF1, EPC1, EPCAM, EPHA2, EPHX4, EPN3, ERAP1, EREG, ERGIC2, ERH, ERLIN1, ERVMER34-1, ETF1,
EXD2, EXOC5, EXOSC7, EXOSC8, F12, FAIM, FAM114A1, FAM120A, FAM169A, FAM177A1, FAM216A, FAM241B, FASN, FASTKD2, FBXL3, FBXO22, FBXO27, FBXO30, FBXO6, FBXO7, FBXW4, FCF1, FEM1B, FERMT1, FGF13,
FGF19, FHL2, FLII, FLYWCH1, FOSL1, FTH1, FTL, FUCA2, FURIN, FXYD5, FZD6, G6PC3, GABARAPL1, GADD45A, GAPDH, GARS1, GART, GBE1, GCLM, GCNT3, GDNF, GFER, GGPS1, GHITM, GINM1,
GINS3, GJB3, GLRX3, GMPR2, GNAS, GNG12, GNPDA1, GOLPH3, GPAT2, GPATCH3, GPATCH4, GPN1, GPR107, GPRC5C, GRAMD1B, GRID1, GRPEL1, GSTP1, GTF2H1, GTF2I, GTF3C3, GTF3C6, GTPBP6, GTSF1, GYG1,
HACD2, HACD3, HAUS2, HAUS8, HDAC7, HDGF, HECTD1, HFE, HIPK3, HMGA1, HMGA2, HMOX1, HNRNPDL, HNRNPL, HOXA9, HOXB6, HOXB7, HOXC6, HRNR, HS6ST2, HSBP1L1, HSD17B12, HSF1, HSPA9, HSPB8,
HSPD1, HTATIP2, IARS1, IBTK, ICA1, IDE, IFIT3, IFNGR2, IFRD1, IFRD2, IGFBP6, IL10RB, IL15RA, IL27RA, IL32, IL6R, IMP4, IMPDH1, INTS10, INTS6, IPO11, IPO5, IPO7, IQANK1, IRAK1,
ISCU, ISOC1, ITFG1, ITGB5, ITPA, ITPKC, ITPRIPL2, IVNS1ABP, JADE2, JDP2, KANSL2, KARS1, KAT2A, KAT5, KCMF1, KCNK3, KCNN4, KCTD15, KCTD20, KCTD9, KDM2A, KEAP1, KIAA1191, KIAA1217, KIF21A,
KIRREL1, KLF10, KLHDC7B, KLHL12, KLHL42, KLK6, KMT5A, KRT7, KRTAP11-1, KRTCAP3, L3MBTL2, LAD1, LAMA2, LAMB3, LAMC1, LAMC2, LANCL2, LARS1, LASP1, LDLR, LETM1, LETM2, LGALS8, LHFPL2, LIF,
LIN9, LIPH, LMBR1, LOXL1, LPAR2, LRIG3, LRP10, LRP12, LRRC41, LRRFIP2, LRSAM1, LSM3, LTAP1, LTBR, M1AP, MACROH2A1, MACROH2A2, MAFG, MAGEB1, MAIP1, MAK16, MALL, MAN2A2, MANBAL, MAP3K20,
MAPK12, MAPK13, MAPK6, MAPKAP1, MAPKAPK3, MAPRE1, MARCHF6, MARVELD2, MBNL1, MBTPS1, MCFD2, MCM5, MCRS1, MCUR1, MDFI, MDFIC, MDM2, MED10, MED17, MEMO1, MEPCE, MESD, MEST, METTL1, METTL3,
MGRN1, MGST1, MICALL1, MICB, MIER2, MLKL, MMP14, MNT, MOB1A, MORF4L1, MPDU1, MPHOSPH6, MPZL2, MPZL3, MROH6, MRPL11, MRPL15, MRPL20, MRPL3, MRPL32, MRPL35, MRPL37, MRPL39, MRPL45, MRPL49,
MRPL9, MRPS16, MRPS18B, MRPS2, MRPS22, MRPS27, MRPS35, MRPS7, MRTO4, MSANTD3, MSN, MTA3, MTCH2, MTDH, MTHFD1L, MTIF2, MTMR2, MTMR9, MTO1, MTX1, MTX3, MVP, MYADM, MYBBP1A, MYD88,
MYH15, MYO19, MYO1E, MYO5B, MYOF, NAA20, NAA25, NAA50, NAAA, NAE1, NAGPA, NAP1L1, NAT8, NBDY, NCBP3, NCDN, NCKAP1, NCOA2, NCS1, NCSTN, NDC1, NDEL1, NDUFAB1, NDUFAF6, NDUFB8,
NDUFC1, NDUFS2, NDUFS3, NELFCD, NFE2L1, NFE2L2, NFKB1, NFKBIA, NFYC, NGRN, NHSL3, NIP7, NLE1, NLN, NME1, NMI, NMT1, NOL11, NOL3, NOP16, NOP58, NPEPL1, NPLOC4, NPRL3, NQO1,
NR1D1, NR1D2, NR1H2, NRAS, NRDC, NRG4, NSFL1C, NSMAF, NSUN4, NT5C3B, NTSR1, NUDT14, NUDT15, NUMBL, NUP35, NUP54, NUP88, OCIAD1, ODR4, OSGIN1, OXA1L, P2RX5, PA2G4, PABPC4, PAFAH1B1,
PAICS, PANK4, PANX2, PARL, PARP12, PARP14, PARP3, PARP4, PARVA, PBDC1, PBX2, PCBD1, PCBP2, PCCB, PCDHB16, PCDHGB2, PCGF6, PCYT1A, PDCD2, PDCD2L, PDCD5, PDCL3, PEA15, PEF1, PELO,
PEMT, PEX14, PFDN1, PFN1, PFN2, PGAP4, PGGT1B, PHF19, PHF5A, PHKA1, PHKB, PHLDA3, PHTF1, PIGT, PIGU, PIR, PKN2, PLAA, PLAGL1, PLAU, PLEKHA3, PLEKHH3, PLIN3, PLP2, PLPP2,
PLPP5, PLS3, PMF1-BGLAP, PNKD, PNO1, PNPO, POGK, POLE3, POLE4, POLGARF, POLR3C, POLR3F, POMGNT1, POPDC3, PPIA, PPID, PPIF, PPP1R14B, PPP1R15A, PPP1R26, PPP1R9A, PPP2R2A, PPP2R2C, PPRC1, PPT1,
PQBP1, PRDX3, PRELID3A, PRKACB, PRKAR1A, PRKAR1B, PRMT1, PRMT3, PRMT5, PRNP, PROCR, PRPS1L1, PRPSAP1, PSAT1, PSMA1, PSMA2, PSMA3, PSMA7, PSMB1, PSMB2, PSMB3, PSMB5, PSMB6, PSMB7, PSMC1,
PSMC2, PSMC3, PSMC4, PSMC5, PSMC6, PSMD1, PSMD11, PSMD12, PSMD14, PSMD4, PSMD5, PSMD6, PSMD7, PSMD8, PTBP3, PTDSS1, PTGES3, PTGFRN, PTPN23, PTPRA, PTPRJ, PVR, PWP1, PXDN, PYGL,
PYROXD1, QSOX2, RAB35, RAB43, RAB5IF, RABEPK, RABGGTA, RABL3, RAD23A, RAD23B, RAN, RANBP1, RAP1GAP2, RBM47, RBM8A, RBMX, RC3H2, RCBTB2, RCC1, RCC1L, RCC2, RCHY1, RCN1, REEP3, REEP5,
REXO2, RFFL, RFK, RGS19, RHBDD3, RIN3, RIPK1, RNASE3, RNASEH1, RNF103-CHMP3, RNF138, RNF14, RNPEP, RPN1, RPN2, RPP21, RPS6KA4, RRN3, RRP12, RRP15, RTCA, RTKN, RTN4, RUSC2, RXRA,
RYK, S100A10, S100A11, SACK1B, SACK1H, SCARA3, SCARB1, SCO1, SCRN1, SDC4, SDCBP2, SDF4, SDR42E1, SEC61A1, SEL1L3, SEM1, SEMA4C, SENP6, SEPTIN7, SERF1B, SERPINB5, SERPINE1, SERPINH1, SESN2, SETD7,
SETDB1, SF3A3, SFTPA2, SFXN1, SFXN4, SFXN5, SH2D4A, SH3GLB1, SH3KBP1, SH3TC1, SH3TC2, SHC1, SHISA5, SHLD2, SIRPA, SLC10A3, SLC10A7, SLC16A1, SLC16A14, SLC17A9, SLC18B1, SLC19A1, SLC20A1, SLC25A13, SLC25A19,
SLC25A2, SLC25A22, SLC25A26, SLC25A32, SLC25A46, SLC30A6, SLC35B1, SLC35D1, SLC35F2, SLC36A4, SLC37A1, SLC38A1, SLC38A2, SLC38A5, SLC38A6, SLC39A1, SLC3A2, SLC43A3, SLC5A6, SLC61A1, SLC66A1, SLC7A11, SLC7A5, SLC7A6, SLC9B2,
SLC9D1, SMAGP, SMARCB1, SMARCE1, SMG9, SMIM44, SMIM7, SMPDL3A, SMURF2, SMYD2, SMYD5, SNCG, SNRNP40, SNRPA1, SNRPF, SNU13, SNX10, SNX5, SNX9, SOAT2, SOCS3, SOCS6, SOD1, SORBS3, SP100,
SP140L, SPAG7, SPATS2L, SPCS1, SPPL2A, SPRYD7, SQSTM1, SRC, SRMS, SRP72, SRPRA, SRPRB, SRXN1, SSBP1, SSR1, ST20-MTHFS, ST7L, STARD3NL, STAT6, STK39, STK40, STMP1, STOML2, STRIP1, STRN4,
STT3A, SUGT1, SULT1A3, SUPT7L, SYDE1, SYK, SYPL1, SZRD1, TACC2, TACO1, TACR1, TAF13, TAF9, TAPBP, TARS1, TAX1BP3, TBC1D14, TBC1D30, TBC1D5, TBK1, TBL1X, TCP1, TDP2, TEN1, TEX10,
TFAP2E, TFAP4, TFCP2, TFDP1, TFE3, TFR2, TGFBRAP1, THOP1, TIMCC, TIMM21, TIMM44, TIRAP, TLCD3A, TLE5, TLK1, TLR6, TM4SF18, TM9SF1, TM9SF3, TM9SF4, TMBIM1, TMBIM6, TMC5, TMED1, TMED10,
TMED4, TMED7-TICAM2, TMEM101, TMEM109, TMEM167B, TMEM184A, TMEM242, TMEM39B, TMEM43, TMEM62, TMEM87A, TMEM9B, TMX1, TMX2, TMX3, TNFAIP2, TNFRSF10A, TNFRSF10B, TNFRSF12A, TNFRSF1A, TNPO1, TNRC18, TOB2, TOMM22, TOMM6,
TOPORS, TOR1A, TOR1AIP1, TOR3A, TOR4A, TP53I3, TPD52L2, TPGS2, TPM4, TRAF3IP2, TRIB3, TRIM16, TRIM44, TRIM47, TRIM7, TRIP10, TRIP12, TRIP13, TRIP6, TRMT10A, TRMT2B, TRMU, TRPM2, TRPM7, TSEN2,
TSPAN14, TSR1, TTC17, TTC27, TTC39A, TTLL12, TTLL4, TUBA1B, TUBB, TUBB6, TVP23B, TWF1, TXN2, TXNDC11, TXNDC15, TXNDC5, TXNL1, TXNRD1, TYMS, TYRO3, TYW3, U2AF2, UBASH3B, UBC, UBE2D2,
UBE2D3, UBE2E1, UBE2J1, UBE2K, UBE2L3, UBE2R2, UBE2V1, UBE2Z, UBIAD1, UBQLN1, UBQLN2, UBQLN4, UBR2, UBTF, UBXN4, UBXN8, UCK2, UFC1, UFD1, UGDH, UHMK1, ULK3, UNC50, UNG, UNKL,
UQCC1, URGCP, URM1, USF1, USP12, USP14, USP21, USP24, USP4, USP40, USP5, UTP11, UTP20, UTP4, UTP6, VAV1, VCP, VDAC1, VDAC2, VEZT, VPS25, VPS33A, VPS35L, VPS36, VPS54,
VRK2, VSIG10, VSIG10L, VWA7, WDFY3, WDR13, WDR36, WDR41, WDR6, WDR74, WDR77, WNK1, WNT10B, WSB2, WTAP, WWP1, XBP1, XIAP, XPO1, XPO4, XPO7, XPOT, XRCC5, YAP1, YARS1,
YARS2, YBX3, YJU2, YME1L1, YRDC, YWHAE, YWHAZ, ZBED3, ZBTB1, ZBTB2, ZBTB38, ZC3H11A, ZC3H12C, ZC3H7B, ZC3HAV1, ZCCHC4, ZDHHC2, ZDHHC4, ZDHHC7, ZFAND2A, ZFP36, ZFP91, ZMPSTE24, ZMYND11, ZNF296,
ZNF385B, ZNF518A, ZNF644, ZNF655, ZNF777, ZPR1, ZYX

Gene list: GSE57871 5 V 9 VORINOSTAT HUMAN
Study: GSE57871
